Organism: Mus musculus
Source: Enrichr library RummaGEO DrugPerturbations 2025
Set type: genes differentially expressed after treatment with a drug or compound
Resource: https://rummageo.com/

Up-regulated or higher (1011):
4833439L19Rik Aars1 Abcc1 Abcc4 Abcf2 Abhd17c Abi1 Abr Abracl Acadvl Aco2 Acot9 Acp2 Acsl4 Actb Actl6a Actn4 Actr10 Actr2 Adam8 Adprh Adss1 Adss2 Agfg1 Agpat5
Ahnak Aifm2 Ak6 Akr1a1 Alas1 Aldoa Alg1 Alg3 Alg9 Alox5ap Amdhd2 Amfr Amz2 Ankrd12 Ankrd28 Ankrd49 Ankrd50 Ankrd52 Ano6 Antxr2 Anxa2 Anxa4 Anxa5 Anxa7 Aopep
Ap1s1 Ap2a1 Ap2b1 Ap2m1 Ap2s1 Ap3b1 Ap3m1 Ap3s1 Ap4b1 Aph1a App Aprt Arcn1 Arf1 Arf5 Arhgap10 Arhgap24 Arhgdia Arl1 Arl3 Arl6ip5 Arpc1a Arpc1b Arpc2 Arpc3
Arpc4 Arpc5 Asb6 Asl Atad1 Atf1 Atg13 Atp2a2 Atp2b4 Atp5f1a Atp5f1b Atp5f1d Atp5mc1 Atp5mc3 Atp5po Atp6ap1 Atp6v0d1 Atp6v0e Atp6v1b2 Atp6v1e1 Atp6v1g1 Atp8b4 Aup1 Azin2 B4galt7
Bag1 Bahd1 Banf1 Bbip1 Bend4 Blvra Bnip2 Bop1 Bst1 Btf3 Bud31 Bzw1 C1galt1 Cacna1d Calm1 Calm2 Calr Camk2d Canx Capg Capn2 Capns1 Caprin1 Capza1 Capza2
Capzb Carhsp1 Carmil1 Cav2 Cavin4 Ccdc124 Ccdc22 Ccnc Ccnf Ccng2 Cct2 Cct3 Cct4 Cct5 Cct6a Cct7 Cct8 Cd300lf Cd53 Cd63 Cd68 Cd84 Cdc42 Cdc42ep4 Cdc50a
Cdca4 Cdk14 Cdk20 Cdk4 Cdk5r1 Cenpl Cers2 Cert1 Cfl1 Cggbp1 Chchd2 Chchd4 Chfr Chic2 Chmp1b Chmp2a Chst11 Ciao2b Cipc Cisd2 Clba1 Clic1 Clip2 Cln3 Cln5
Clptm1 Clptm1l Clta Cmip Cmpk1 Cndp2 Cnih4 Cnot7 Cnot9 Commd4 Copa Copb1 Copb2 Cope Copg1 Cops4 Cops5 Cops6 Cops8 Copz1 Cotl1 Cox17 Cox5b Cox6a1 Crcp
Creb3 Creld2 Crybg3 Cs Csf2rb Csnk2a2 Csnk2b Cstb Cstf3 Ctsb Ctsd Cul1 Cux1 Cwc15 Cwc22 Cyb561d2 Cyba Cyc1 Cyfip1 Dad1 Dazap1 Dcaf13 Dctn3 Dcun1d3 Ddost
Ddx24 Ddx39a Ddx54 Dennd10 Dennd11 Derl1 Derl2 Derpc Dhps Dhx38 Diaph1 Dmkn Dmxl2 Dnajb11 Dnajc10 Dnajc12 Dnajc13 Dnmt3l Dnpep Dnttip1 Dohh Dpep2 Dtx4 Dync1i2 Dync1li1
Eaf1 Ebna1bp2 Edem3 Eea1 Eef1d Eef1g Eif1ax Eif2s1 Eif2s2 Eif3b Eif3d Eif3l Eif4a3 Eif4e2 Eif4g1 Eif4g2 Eif5a Eipr1 Elavl1 Elob Eloc Emc3 Emc4 Emc7 Emp3
Enpp1 Entpd7 Epb41l2 Ercc6 Ereg Ern1 Ero1a Erp44 Esd Esyt1 Etfa Exosc3 Extl2 Eya3 Ezr F10 F7 Fabp3 Fabp5 Fam20c Fastkd1 Fbxl15 Fbxl3 Fbxo38 Fbxo42
Fbxw8 Fcer1g Fcf1 FCGR1A Fdxacb1 Fermt3 Fkbp1a Fkbp2 Flii Flot1 Flrt2 Fndc3b Frrs1 Fsd1l FTL Fubp1 Fxyd5 Fzd1 Gabarap Gak Galnt2 Galnt6 Ganab Gapdh Garin1a
Gars1 Gatad2a Gba1 Gde1 Get3 Get4 Gfus Gga2 Ggct Ghitm Gigyf2 Glg1 Glrx Cycs Gmfb Gmppa Gnb1 Gng12 Gng5 Gnpda1 Gnptab Golga7 Gorab Gorasp2 Gpalpp1
Gpat3 Grn Grpel1 Grsf1 Gsk3b Gtf2a1 Gtf2b Gtf2f1 Gtf2f2 Gtf2h5 H13 Hacd1 Hacd2 Hao1 Hapstr1 Hars1 Hbp1 Hdac4 Helz2 Hif1a Hipk1 Hnrnpf Hnrnpk Hnrnpm Cpd
Hpf1 Hras Hsd17b12 Hsp90b1 Hspa13 Hspbp1 Htatip2 Htr2b Hyou1 Idh3a Ier3 Igf2bp2 Igf2r Igsf6 Il10rb Il11ra1 Il1rap Il1rn Il36g Il7r Immt Imp4 Impdh1 Inhba Ipo4
Iqsec1 Isca2 Isyna1 Itgam Itgb1 Itgb2 Itgb5 Itgb7 Jpt1 Jtb Katna1 Katnbl1 Kcnab2 Elk3 Kcnn4 Kctd9 Kdelr2 Kif1c Mpp1 Kif3a Klhdc4 Klhl25 Klhl28 Kmt5a Kpna3
Lamc1 Lamp1 Lamp2 Lasp1 Layn Ldha Dld Ldlr Ldlrap1 Lgals1 Lgals3 Lgals9 Lhfpl2 Lims1 Llph Lman1 Lpar1 Lpp Lrp1 Lrp12 Lrrc47 Lrrc59 Lrrfip2 Lsm14a Lsm4
Ltap1 Ltb4r1 Lztfl1 Magohb Maip1 Man2a1 Map1lc3b Map2k1 Map2k2 Map2k4 Map3k20 Map3k7 Map4k3 Mapk1 Mbd2 Mcfd2 Mdfic Mdh2 Med15 Med6 Med8 Memo1 Metap1 Metap2 Mgrn1
Micall1 Micall2 Mif Mindy3 Mis12 Mitf Mlkl Mmadhc Mmp27 Mob1b Morf4l2 Mpdu1 Mroh1 Mrpl39 Mrpl4 Mrpl52 Mrpl54 Mrps18a Mrps28 Mrto4 Ms4a4a Ms4a7 Msantd3 Msmo1 Msn
Msr1 Psap Mtch2 Mtmr6 Mtmr7 Mtpn Mtx1 Mvb12a Mvp Myd88 Mydgf Myh9 Myl6 N4bp1 Naa20 Naa35 Nae1 Nampt Nat9 Ndfip2 Ndufa1 Ndufa11 Ndufa12 Ndufa2 Ndufa9
Ndufb1 Ndufb7 Ndufc1 Nek6 Nfkbia Nfyc Ngdn Nherf1 Nhp2 Nkain1 Nkx3-1 Noc2l Notch2 Npc2 Npepps Nploc4 Nptn Nras Nrbp1 Nrg4 Nsf Nsfl1c Nsmce2 Nt5dc2 Nt5e
Nubp1 Nucb2 Numb Nup188 Nup88 Nup93 Oaf Oas3 Odad2 Odc1 Ogdh Ogfr Olr1 Orai2 Osbpl8 Ostm1 Ostn Otub1 P4hb Pa2g4 Pak2 Papola Park7 Parl Pbdc1
Pcnx1 Pdap1 Pdcd5 Pdcd6 Pdcd6ip Pdcl3 Pde8a Pdia3 Pdia4 Pdia6 Pdpn Pdzd11 Pebp1 Pf4 Pfdn6 Pfn1 Pgam1 Pgk1 Pgm1 Phb2 Pid1 Piezo1 Pin1 Pin4 Pitpna
Pitpnb Pkm Plaa Plec Plod3 Plpp5 Plxna1 Pmpca Pno1 Pnp Polr2c Pop7 Ppa1 Ppdpf Pphln1 Ppib Ppme1 Ppp2r1a Ppp2r1b Ppp3r1 Ppp4c Ppp6c Prdx1 Prelid1 Prep
Prkaa1 Prkar1a Prpf40a Prrc1 Cap1 Prune1 Psat1 Psd4 Psen1 Psma1 Psma2 Psma3 Psma4 Psma5 Psma6 Psmb1 Psmb2 Psmb3 Psmb4 Psmb5 Psmb6 Psmb7 Psmc1 Psmc2 Psmc3
Psmc4 Psmc5 Psmc6 Psmd1 Psmd11 Psmd12 Psmd13 Psmd14 Psmd2 Psmd3 Psmd4 Psmd6 Psmd7 Psmd9 Psme3 Ptbp3 Ptpmt1 Ptpre Ptrh1 Puf60 Pus1 Pwp1 Qrich1 Rab11a Rab1b
Rab32 Rab33a Rab3ip Rab5a Rab5c Rab5if Rab7 Rabggtb Rabif Rac1 Rad23a Rai14 Rala Ralb Ralgapa2 Ralgps1 Ranbp1 Rap1b Rap2c Rapgef1 Rars1 Rb1cc1 Rbis Rbks Rbm3
Rbm42 Rbm7 Rbms1 Rbx1 Rcl1 Rcn2 Rdh11 Rdh13 Reps1 Rer1 Resf1 Rest Retreg3 Rgcc Rhoa Rhou Rhov Rmc1 Rnf11 Rnf111 Rnf128 Rnf130 Rnf14 Rnf6 Rnh1
Rnmt Rnpep Rpf1 Rpl10 Rpl29 Rpl36al Rpl7l1 Rpn1 Rpn2 Rps19bp1 Rptor Rrbp1 Rrp7a Rtf2 Rtn3 S100a10 S100a11 S100a6 Samm50 Sarnp Sash1 Scfd1 Sdc1 Sdc3 Sdcbp
Sec11a Sec11c Sec13 Sec23a Sec23b Sec24c Sec24d Sec61a1 Sec61g Sec63 Sel1l Sel1l3 Selenos Sem1 Sema4d Septin11 Septin7 Serinc1 Sertad1 Set Wbp4 Sap130 Sf3b4 Sfr1 Sft2d1
Spp1 Sgta Sh3bgrl Shisa5 Shoc2 Sik2 Sin3b Sirt2 Skap2 Slbp Slc11a1 Slc16a10 Slc17a5 Slc25a5 Slc27a1 Slc29a3 Slc30a6 Slc30a9 Slc31a1 Slc31a2 Slc35b1 Slc37a2 Slc39a6 Slc39a7 Slc40a1
Slc43a2 Slc61a1 Slc7a11 Slc7a7 Slc7a8 Lat2 Slco4a1 Sltm Smap1 Smim30 Smu1 Snd1 Snf8 Snrpa1 Snrpc Snrpd1 Snrpd3 Snrpf Snx1 Snx12 Snx16 Snx3 Snx30 Snx4 Soat2 Spcs1
Spcs2 Spg21 Sppl2a Spsb4 Sptlc2 Sra1 Srf Srgn Srp72 Srp9 Srpra Srprb Ssr1 Ssr2 Ssr3 Ssr4 Ssu72 St13 St6galnac4 Stam Stam2 Strip1 Stt3a Stt3b Stx3
Suds3 Sugt1 Surf4 Syap1 Syn1 Sypl1 Sys1 Szrd1 Tab3 Tarbp2 Tars1 Tax1bp1 Tbc1d2b Tbc1d9 Tbcb Tcirg1 Tcp1 Tdrd7 Tes Tfec Tfg Tgfbi Tgm2 Thoc1 Thoc6
Timm13 Timm17a Timp1 Tlr6 Tm9sf3 Tmed10 Tmed2 Tmed7 Tmed9 Tmeff1 Tmem106a Tmem165 Tmem167 Tmem183a Tmem184b Tmem192 Tmem214 Tmem258 Tmem43 Tmf1 Tmod3 Tmx4 Tnfsf14 Tnip1 Tnpo1
Tomm22 Tomm40 Tor1aip1 Tor2a Lcp1 Tpcn2 Tpm3 Tpp1 Tpst2 Tram1 Trappc3 Trappc4 Trappc6b Trim13 Trmt112 Trnt1 Trpc4ap Trpt1 Trpv2 Tsg101 Tspan31 Ttc7b Ttl Tulp4 Txn1
Txndc17 Txndc5 Txndc9 Txnl1 U2af2 Uap1l1 Uba1 Uba3 Uba5 Ube2a Ube2d3 Ube2e3 Ube2i Ube2k Ube2l3 Ube2m Ube2n Ube2q2 Ubl4a Ubqln1 Ubr4 Uchl5 Ufm1 Ufsp2 Ugdh
Ugp2 Uqcrb Uqcrc1 Uso1 Usp14 Usp4 Usp5 Utp23 Utp6 Uxt Vac14 Vamp3 Vamp4 Vapa Vav3 Vcan Vcp Vdac2 Vdac3 Vim Vkorc1l1 Vmp1 Vps29 Vps33a Vps35
Vps4b Vps8 Vta1 Vti1b Washc5 Wbp1l Wdfy3 Wdr1 Wdr48 Wdr81 Wdr83os Whr1 Wwp2 Xiap Xpnpep1 Xpot Ybx1 Ybx3 Yif1a Yif1b Yipf5 Ykt6 Ywhab Ywhae Ywhaz
Zbtb7a Zcchc2 Zdhhc18 Zdhhc21 Zeb2 Zfand3 Zfp319 Zmiz1 Znrd2 Zwint

Down-regulated or lower (703):
Hrh1, E2f2, Jund, Mtss2, Naif1, Cracr2b, Ifi44l, Bglap, Agmo, Nfatc2, Ptgs1, Cxcl12, Rgs3, Abcd2, Rhoj, Calca, Hpgd, Gata2, Hr, Unc5a, Hps5, Haao, Dusp1, Ung, Tnc,
Sigirr, Nup210, Phactr2, Auts2, Cited4, Aph1b, Ccdc102a, Clnk, Rere, Mbd4, Strip2, Mink1, Serpinf1, Fam43a, Mmp2, Tspan7, Lmo2, Tle2, Sema6a, Slc8a1, Adcy4, Lag3, Psd2, Igfbp4, Maged1,
Zbtb46, Ehmt2, Arrdc2, Bmx, Prcp, St3gal2, Hspg2, Pank1, Meox2, H2az2, Arhgef12, Zfp467, Engase, Aldh6a1, Ikzf1, Arhgef15, Cdh5, Olfml1, Tmem229b, Inpp5k, Irag2, Mcm3, Aim2, Klhl38, Lum,
Pcyox1, Gmpr, Cers4, Rfc1, Snn, Krt20, Tbc1d4, Maml2, Arhgef6, Ppox, Aatk, Ypel3, Sema4c, Mras, Tbc1d9b, Haus5, St3gal6, Clec9a, Sdccag8, Ift140, Cfap300, Fstl1, Msc, Sh3pxd2a, Tube1,
Slc29a1, Pltp, Cd300lg, Kctd15, Trerf1, Cdca7l, Mettl21a, Hectd4, Fxyd2, C2cd5, Rasa3, Fkbp14, Sema6d, Slc37a1, Cyp27a1, Calcoco1, Topbp1, Fmo1, Chp2, Fam178b, Comp, Nphp3, Chrm2, Adrb1, Npepl1,
Magee1, Ctso, Ccser1, Zdhhc8, Haus6, Sirt3, Gpr183, Gfra2, Nxnl2, Pxdn, Apoe, Tie1, Jade1, Pick1, Kif23, Lmo1, Bbs9, Kiz, Tent5a, Ptpn21, Mmrn2, S1pr5, Tbc1d16, Abi3bp, Alpl,
Dennd2b, Ehmt1, Cul7, Pcmtd1, Zfp296, Jade2, Pcdhgb1, Slc40a1, Arhgef37, Tk1, Nxpe4, Asb10, Afdn, Ttc39a, Cd33, Tmem204, Stox2, Cirbp, Fam174b, Bmp2, Nkd1, Cntrob, Kmt5c, Igf1, Hapln3,
Tafazzin, Itpr2, Ticrr, Rnf167, Tmem176a, Slc12a2, Zfp704, Sft2d2, 2900026A02Rik, Atg10, Cdadc1, Foxj2, Rgs2, Pcdh12, Dmpk, Ccn1, Prkar2b, Parp6, Phactr1, Uaca, Prss23, Ibsp, C1ql3, Cd2ap, ZNF23,
Rassf4, Fmod, Caprin2, Capn13, Il6ra, Man2a2, Phf12, Herc4, Ccdc171, Bank1, Mbp, Adgrl4, Folr2, Fads1, Kank1, Tagap, Kdm4a, Fndc1, Tmem53, Ephx1, Foxc1, Flt1, Ifng, Nat8l, Ptk2,
Fcrl2, Myh11, Trim26, Astn1, Notch3, Dbp, Iffo1, HLA-DMA, Dlk1, Fanca, Deptor, Aasdh, Cyp46a1, Zfta, Cxxc5, Adgrf5, Ssh2, Siae, Cntln, Smoc2, Islr, Tle5, Large1, Tagln, Jun,
Svip, Tnfrsf17, Mfng, Hykk, Gpr155, Msrb3, Ndrg3, Tanc2, Trh, Dnajc9, Thap3, Shfl, Nr4a1, Tmem170b, Mettl24, Ulk2, Garnl3, Angptl1, Ncapd3, Gpr34, Cavin2, Rras, Zfp579, HLA-DQA1, Fancd2os,
Selenop, Sult1a1, Hlcs, Rxra, Tmem131l, Lifr, Cldn10, Serping1, Arhgap15, Gng2, Mical2, Tmem106c, Lrrc70, Ift80, Cd72, Stard9, Ccdc152, Flt4, Ppargc1b, Ganc, Rabgap1l, Otub2, Cd81, Wwtr1, H2ac25,
Col3a1, Rubcnl, Ppp1r9b, Prps2, Arhgef3, Mpped2, Npr1, Lpcat1, Myl9, Cpq, Cd300c, Suox, Map3k3, Trim59, Hepacam2, Tiam2, Rbms2, Asrgl1, Lamc1, Inpp5f, Pdk2, Ctsf, Gtf2i, Hhip, Arl4d,
Cadm1, Ncoa4, Zfp318, Dnm1, Arrdc3, Rbm24, Acss1, Cacna2d2, Ccdc122, Il17a, Unc13b, Txndc16, Card10, Cdk19, Dock8, Cbx4, Il10ra, Slc14a1, Ajm1, Ogn, Epn2, Rad54l, Oplah, Fn3krp, Plvap,
Gab3, Cdkn2c, Smagp, Brip1, Vav2, Zdhhc23, Snrk, Maz, Tnfrsf21, Smim5, Ltbp1, Insc, Rasal1, Bpifb3, Parn, Upb1, Ptchd1, Epor, Pnpla3, P2ry13, Adcy9, Mrtfa, Ap3m2, Timp3, H3-4,
Niban1, Cnst, Cpt1c, Aff3, Dtx3, Rxrg, Btbd2, Kcnh1, Dact3, Srgap3, Kank3, Gpa33, Ak8, Cp, Rasal2, Akap8l, Setd7, Atf3, Tcea3, Klhl5, Fam149a, Igfbp5, Mccc2, Vamp2, Lpin1,
Nfib, Itga9, Pnpla7, Cd99l2, Col27a1, Ecrg4, Slc22a5, Abcd1, Copz2, Ndnf, Scmh1, Rassf10, Sntb1, Myf5, Gnb3, Smarca2, Zfp36, Aebp1, Nsmaf, Cilk1, Pnma8b, Ace, Slc18b1, Ccdc88c, Cercam,
Rnd3, Sesn3, Pip4k2a, Gdi1, Mog, Nkpd1, Bmal1, Dna2, Grk3, Vegfb, St14, Fgf3, Tspyl4, Gyg1, Kbtbd11, Slc45a3, Dusp8, C1qtnf1, Sgpp1, Ifngr1, Wtip, Stat5b, Smarcal1, Naga, Fgd2,
Neurl1a, Dnaaf3, Sgsh, Prelp, Trim3, Atcay, Slc6a15, Ptpro, Rnf122, Tmpo, Cd1d1, Rtl5, Erln, Myo5b, Kctd19, Ggt5, Mtcl2, Tgfbr2, Enpp4, Sulf1, Col6a1, Abca9, Stk17b, Shtn1, Tle6,
Pdcd4, Ptprb, Incenp, Gadd45g, Adra1b, Fam53b, Adamts10, Cntrl, Kcnt2, Mid2, Nrep, Arhgap45, Chst7, Thbs2, Mapk14, Nemp2, Kif20b, Slamf9, Scaper, Elmo2, Nfix, Tnrc18, Id4, Susd5, Klhl13,
Chodl, Arhgap29, Rcsd1, Slc22a17, Unk, Ylpm1, Tspan10, Dgka, Ppm1m, Padi2, Fchsd2, Sybu, Lancl1, Dennd1c, Rtn1, Sorbs3, Ppp1r37, Adra2c, Stk38, Pwwp3a, Rogdi, Izumo4, Tyk2, Serinc3, Lsp1,
Stk10, Tspyl5, Slc7a4, Pcmtd2, Nav1, Elavl4, Lbx1, Ccdc163, Smc2, Mpzl3, Adi1, Ltbp4, Cfh, Rnf166, Khk, Fndc4, Gprc5c, Kazn, Flt3, Smap2, Mical1, Traf4, Espl1, Fbxl20, Csf1r,
Sord, Pura, Rnf150, Bend6, Numa1, Eng, Tlx2, Cytl1, St3gal3, Igfbp7, Ttc28, Ivd, P3h2, Parp8, Cdhr3, Srl, Egfl7, Cep128, Als2cl, Adam33, Tspan9, Dcn, Npr2, Foxred2, Itpk1,
Fam81a, Cox6b2, Nme9, Plcd1, Mknk1, Zer1, Heyl, Acta2, Mast3, Tns1, Frmd4b, Pcnx2, Ptger4, Ccdc34, Arhgap19, Clstn1, Plekhg5, Sema4a, Galnt10, Plcl2, Pals2, Zdhhc1, Ap4m1, Lrrc57, Serinc5,
Ppfia4, Dpy19l1, Prorp, Pld4, Ube2ql1, Slc12a9, Ccpg1, Gpr146, Itga4, Asf1b, Tjp1, Afap1l1, A4galt, Ogfrl1, Ccnd3, Ebf4, Dnaaf2, Ldlrad1, Tnfsf13b, Tmem176b, Frmpd1, Mfge8, Tlr3, Slc27a6, Serpinh1,
Klf15, Rpgrip1, Rassf5, Rdm1, Ldlrad3, Ankrd16, Hyal4, Dpyd, Mms22l, Adrb2, Arsb, Megf6, Ric3, Fkbp9, Spice1, Nek7, Arid4a, Rhbdf1, Atosa, Ctdsp2, Tmem182, Cdr2, Marveld1, Fads6, Hdac11,
Pola1, Tatdn3, Spocd1, Prr16, Scarb1, Trim11, Dlgap5, Tmem64, Cd74, Rhob, Abca7, Fam171a1, Kctd2, Kdm2b, Ralgps2, Ajuba, Trpv4, Kcnh2, Sack1a, Enpep, Plppr4, Tshz2, Cbfa2t3, Stoml1, Arhgef18,
Tcaim, Prr5l, Psma1, Frmd5, Fbxl17, Pigz, Tnnt3, Ip6k3, Ago4, Nckipsd, Zfp41, Axl, Bgn, Dcaf8, Tmem268, Tfdp2, Nnt, Zfhx4, Kctd16, Vstm5, Slc35d3, Cx3cr1, Cul9, Ptprh, Cldn11,
Frem1, Arhgap39, Tgfbr3

Gene list: GSE123825 2 V 3 GLUTAMINE MOUSE
Study: GSE123825
